Set: Docetaxel (Trihydrate)_HT-29
Species: Homo sapiens
Database: Harmonizome dataset Tahoe Therapeutics Tahoe 100M Perturbation Atlas
Description: Docetaxel (Trihydrate) perturbation in HT-29 cell line (Tahoe Therapeutics)
Set type: drug perturbation
Association: gene-drug perturbation associations by differential expression of gene following drug perturbation
Measurement: gene expression by RNA-seq

Increased expression (100):
PTMA, TXNRD1, HSP90AA1, MKI67, NPM1, PRRC2C, HSP90B1, RAD21, NAP1L1, OGA, GOLGA4, EIF3A, NAMPT, HNRNPA2B1, CENPF, EIF5B, CKAP5, DNAJC5, TAF1D, XPO1, TPT1, HMGB2, RBM25, ASPM, MATR3,
HNRNPU, EIF3J, SREK1, KDM3A, ZNF292, HSP90AB1, RB1CC1, KIF5B, CALM2, HNRNPH1, TPX2, KIF20B, HMGB1, CKAP2, ANP32B, NUCKS1, CENPE, SMC4, TPR, AP2B1, HSPA5, CSE1L, CTTN, SYNCRIP, CANX,
HSPA8, EIF2S2, ZC3H13, CCAR1, PDIA4, FNBP4, CBX3, RBM27, ARHGAP11A, PTGES3, NCKAP1, HNRNPR, SMC1A, TOP1, ANKRD12, PNISR, HNRNPM, NOP58, THOC2, MYL12B, RPS27A, GCC2, SENP5, PUM2, PRC1,
PDS5B, CAPRIN1, NUP58, NIPBL, TAF15, RPS24, EFR3A, KPNB1, MARCHF6, TMSB4X, TCERG1, HNRNPA1, CTDSPL2, HSPH1, SENP6, KIF4A, ATP5F1E, CELF1, PRPF40A, SARNP, LUC7L3, BOD1L1, ATAD2, STIP1, TNPO1

Decreased expression (100):
MYH14, NDRG1, KRT20, TNFRSF21, EXT1, CYP3A5, SMAD3, LMO7, FRY, CD55, TJP1, GAPDH, GCNT3, ZSWIM6, ERRFI1, SAMD12, EZR, INTS6, SLC45A4, FTH1, CCSER1, ATXN1, GMDS, EGR1, PTPRK,
LAMA4, FTL, LDHA, ACTN4, FNDC3B, SNTB1, SLC2A1, ANXA2, TRIB1, MYO1E, PDLIM5, TMEM65, KRT8, AGAP1, ARHGAP32, CTBP2, PITPNC1, SLC12A2, POF1B, ATP1B1, ZBTB20, PDE4D, PLOD2, MAML3, BAIAP2L1,
ABTB2, ERN1, FOSB, VCL, GAREM1, CTNNA1, AREG, EPS8, LOC102724023, HIVEP1, KLF5, KRT19, TRPS1, TMTC2, AHNAK, PGK1, LYZ, SERPINA1, PPARD, ERO1A, NAALADL2, PRELID2, KLF3, MLLT3, FHL2,
ADARB1, PRKN, PCED1B, GNGT1, SLC38A2, DGKH, P4HB, EPB41L5, ETV6, PRR5L, GPRC5A, GSN, UTRN, FOXO3, VMP1, LOC112694756, AKAP13, NCEH1, PATJ, JUN, POTEF, RNF213, IGF2BP2, N4BP2L2, TMEM123
